CPC018 MCF7 24H-nobiletin-10.0
Homo sapiens, Enrichr library LINCS L1000 Chem Pert

Set type: genes differentially expressed after treatment with a drug or compound
Resource: https://clue.io/

Up-regulated or higher (29):
ADH5, APMAP, BHLHE40, BMAL1, CDC14B, CTSL, CXCR4, CYP2W1, DKFZP434A062, EI24, ENPP1, FGA, HLA-DRA, IGHMBP2, IL21R, JMJD7, KAZN, LHCGR, LOC100170939, NOC2L, NPM1, PGAM1, PSG3, RPAP1, SLC25A13,
SLC27A3, TJP1, TMEM230, TXNRD1

Down-regulated or lower (15):
- HCN2 (hyperpolarization activated cyclic nucleotide gated potassium and sodium channel 2)
- ERBB3 (erb-b2 receptor tyrosine kinase 3)
- NALF2 (NALCN channel auxiliary factor 2)
- DCTN5 (dynactin subunit 5)
- ARHGAP35 (Rho GTPase activating protein 35)
- FLNA (filamin A)
- CASP10 (caspase 10)
- ASAP3 (ArfGAP with SH3 domain, ankyrin repeat and PH domain 3)
- CACNB1 (calcium voltage-gated channel auxiliary subunit beta 1)
- REX1BD (required for excision 1-B domain containing)
- ARL6IP4 (ARF like GTPase 6 interacting protein 4)
- BAHD1 (bromo adjacent homology domain containing 1)
- CD24 (CD24 molecule)
- BCAT1 (branched chain amino acid transaminase 1)
- HOXD10 (homeobox D10)
